# ZNF850

Organism: Homo sapiens
Source: CM4AI KOLF21J CRISPRi Gene Perturbation Atlas, Harmonizome

Up-regulated genes (227):
SOBP, MYH3, TTLL8, IRX1, CALML5, PATE4, LOC124909439, DOCK9, CA1, CXCR5, CHTF18, KRT40, OR10G3, PCDHGA9, PTPRH, SPRR2F, SYT8, LAMP3, PTPRC, TMEM212, NLGN2, OLAH, DLL4, MED6, ADGRA1,
SPDYE9, PNPLA1, CAPRIN2, PAX7, SFTPB, CALHM5, TTR, MYMK, CFP, RIPPLY2, POU2F2, AKR1E2, FGF10, HIGD2B, PTGER1, C13orf46, ELAVL1, BTNL3, MOV10L1, ITGA11, MS4A12, ARSF, C6orf120, STEAP3, TMEM89,
CYP2E1, TRPM5, RHAG, OPRL1, LITAFD, RCE1, SPI1, S100P, DCHS1, TCP10L, S100G, ARHGAP20, PKD2L1, IFNK, GOLGA8N, OR52A5, LCN12, CFAP418, LEP, KCNC2, MEGF8, APOC2, TMEM275, CFB, SIGLEC9,
IL5RA, RNF17, FAM163B, ADAMTSL3, TSGA13, ZIM2, CHRM4, GARIN1A, PGR, PTGES3L, ACVR1, MEIG1, ULK2, TRAPPC1, RNF224, HMSD, ANKRD55, KIAA0232, TEKT1, POTEF, PLA2G4E, GRXCR1, GALNT15, ECT2, RCOR1,
DIO3, ST6GALNAC4, ADGRL1, ZNF570, SLC6A14, TRMT112, CTAGE9, PNLIPRP1, LRRC15, CSAG2, H2BW2, TPSB2, CRYGA, FRMD7, ALOX15, WASHC4, GIMAP5, ITGAM, BEND4, PLVAP, KIF21B, UCP1, AKR1B15, UTS2, GLYATL1B,
SSMEM1, ATP11C, CAMK2N1, SH3TC2, GPR179, SOX18, FABP12, MSMB, LOC124902436, LHFPL3, CPNE6, PARP11, MORN5, HEPN1, KAZALD1, ADTRP, PPOX, APOL3, CYSLTR1, AZIN1, NPFF, KMO, DYTN, ALDH3B2, PRG2,
BAHCC1, TECRL, FGL1, RUFY4, SLC35G6, FUBP1, HAL, GHR, CES3, CST11, GBA3, F7, LIPK, CPTP, TLE6, FOXA1, FAM90A1, ZNF469, PGA5, TG, SLC36A2, GSTA1, TLX2, TNFRSF6B, MYH8,
CPA1, AQP8, NTRK2, LDLRAD2, KLHL41, PCDHGA7, WDR82, LTBP4, SCML4, DPP8, GRXCR2, SSTR3, MYH15, NUGGC, LGALS4, CAPN8, SLCO2B1, KRABD1, FBXO9, SLC22A16, NIPAL4, EGR4, GSS, TNFRSF13B, OPTC,
B3GLCT, ZNF286A, MGP, ACE2, FAM240B, CNTNAP4, GPR37L1, BCL3, CLEC19A, TRIML1, SLC6A1, TMPRSS12, CCSER1, EML2, CCDC179, CCDC89, SSTR1, B4GALNT2, TRIM26, IFNE, GRAPL, SPATA46, ASB5, PA2G4, TCN1,
SPINT3, ZAR1
